BA-51-DL54_0.01uM
Homo sapiens, Harmonizome dataset NIBR DRUG-seq U2OS MoA Box Gene Expression Profiles

Dose=0.01uM, 6-Methyl-5-(2-(trifluoromethyl)phenyl)-1H-indazole, TRPA1 antagonist targeting TRPA1 (Novartis, 90645460)

Link: https://pubchem.ncbi.nlm.nih.gov/compound/90645460
Set type: drug perturbation
Association: gene-drug perturbation associations by differential expression of gene following drug perturbation
Measurement: gene expression by RNA-seq

Increased expression (1):
RPL31

Decreased expression (1):
- PRPF19 (pre-mRNA processing factor 19)
